# EFEMP2

Organism: Homo sapiens
Source: CM4AI KOLF21J CRISPRi Gene Perturbation Atlas, Harmonizome

Up-regulated genes (234):
A4GALT, ABTB1, ACKR4, ACTA1, ACTL6B, ACVR1, ACY3, ADAM7, ADH1A, AGBL4, AKAP8L, AKR1C2, ALX1, ALX4, ANXA1, ASCL3, ASCL5, ATP2B2, ATP6V1E1, BACH1, BAIAP3, BDKRB2, BGN, BTNL9, C10orf90,
C1QTNF1, CAPSL, CARD6, CBARP, CCDC17, CD177, CD209, CD34, CD48, CHRFAM7A, CLDN16, CLDN6, CLPSL1, CNGA4, COL7A1, COPZ2, CPHXL2, CRAT, CRYBA4, CTXND1, CYBC1, CYP2A13, CYP2D6, DACT3, DCST1,
DDC, DEGS2, DLX2, DNAH2, DNAJC15, DYDC1, EEF1A1, EFCC1, EMILIN1, ENDOU, EPN3, EPX, ERMN, ERVFRD-1, ESPNL, EXD3, EXO5, F2, FAM13C, FAM181B, FCER1G, FGF14, FKBP1C, FLNC, FNDC8,
FUOM, GAB3, GABRR3, GATA4, GCNT7, GDF6, GIPC2, GIT2, GJB3, GJD3, GOLGA6L4, GPR35, GPRASP3, GPRC6A, GRHL1, GRIN1, GYS2, HBA1, HCLS1, HIF1A, HNRNPA3, HPCAL4, HSPB2, HTR3B, IBSP,
IFT54, IGIP, IL16, INSL6, IRF7, ITGB1BP2, JPH4, JSRP1, KEAP1, KIF16B, KLF7, KLHL1, KPNA7, LIME1, LOC107986837, LONRF2, LRRC32, LSP1, MCIDAS, METTL16, MINAR1, MITF, MLC1, MOGAT3, MRGPRE,
MRPL53, MSC, MUC20, MYPN, NCOA1, NIPSNAP3B, NPAS2, NPIPA8, NSG2, NTRK1, OR4D1, OR9A2, OTOF, P2RX1, P2RY2, PARP10, PCDHGC4, PCK1, PDE6A, PDZD9, PF4, PHOX2A, PIGT, PKIG, PLB1,
PLXNA3, PNMT, PON1, POTEI, POU4F3, PPP1R3E, PRLR, PRRG3, PRSS35, PRSS36, PTBP3, PTPN20, PTPN7, PYGM, RAB7B, RAD21L1, RBM46, ROPN1, RORC, ROS1, RPL12, RPL34, RRH, SAMD15, SAXO6,
SCN2B, SCRG1, SDS, SEMA3G, SEMG1, SFXN2, SKAP2, SLC2A11, SLC51B, SLC6A1, SLX1A, SMIM36, SMPD4, SPACA9, SPAM1, SPINK13, SPMIP1, SPSB3, SQOR, STKLD1, SULT2A1, SUN3, SVOP, TAL2, TBC1D3L,
THNSL2, TM4SF20, TMEM100, TMEM139, TMEM179, TMEM191C, TMEM198, TMEM204, TMEM229A, TMEM81, TMPPE, TNFSF4, TPH2, TPST2, TRIL, TXNL4B, UBE2J2, UNC45B, USP26, WFDC6, WIPI2, ZAP70, ZC3H12D, ZEB1, ZNF319,
ZNF341, ZNF404, ZNF534, ZNF576, ZNF597, ZNF615, ZNF670, ZNF705A, ZXDC
